Organism: Homo sapiens
Source: Enrichr library LINCS L1000 Chem Pert
Set type: genes differentially expressed after treatment with a drug or compound
Resource: https://clue.io/

Up-regulated or higher (45):
- BPGM (bisphosphoglycerate mutase)
- SERPINE2 (serpin family E member 2)
- OLFM4 (olfactomedin 4)
- INHBA (inhibin subunit beta A)
- SERPINF1 (serpin family F member 1)
- SORD (sorbitol dehydrogenase)
- ALDOC (aldolase, fructose-bisphosphate C)
- TIPARP (TCDD inducible poly(ADP-ribose) polymerase)
- ADIRF (adipogenesis regulatory factor)
- DCN (decorin)
- EPHA3 (EPH receptor A3)
- CHI3L1 (chitinase 3 like 1)
- NUPR1 (nuclear protein 1, transcriptional regulator)
- COL4A3 (collagen type IV alpha 3 chain)
- ALDH1A3 (aldehyde dehydrogenase 1 family member A3)
- CYP4F3 (cytochrome P450 family 4 subfamily F member 3)
- RARRES2 (retinoic acid receptor responder 2)
- EHD3 (EH domain containing 3)
- EIF1AY (eukaryotic translation initiation factor 1A Y-linked)
- C7 (complement C7)
- WFDC1 (WAP four-disulfide core domain 1)
- FXYD2 (FXYD domain containing ion transport regulator 2)
- FOSB (FosB proto-oncogene, AP-1 transcription factor subunit)
- PAPSS2 (3'-phosphoadenosine 5'-phosphosulfate synthase 2)
- CEBPA (CCAAT enhancer binding protein alpha)
- KIF2C (kinesin family member 2C)
- DACT1 (dishevelled binding antagonist of beta catenin 1)
- ROBO1 (roundabout guidance receptor 1)
- TIMP3 (TIMP metallopeptidase inhibitor 3)
- PRKAR2B (protein kinase cAMP-dependent type II regulatory subunit beta)
- NOTCH1 (notch receptor 1)
- SRPX (sushi repeat containing protein X-linked)
- CD24 (CD24 molecule)
- LUM (lumican)
- MAF (MAF bZIP transcription factor)
- DNAJB1 (DnaJ heat shock protein family (Hsp40) member B1)
- PTPRK (protein tyrosine phosphatase receptor type K)
- CKB (creatine kinase B)
- FLRT2 (fibronectin leucine rich transmembrane protein 2)
- COMP (cartilage oligomeric matrix protein)
- CXADR (CXADR cell adhesion molecule)
- NPR3 (natriuretic peptide receptor 3)
- PDGFRA (platelet derived growth factor receptor alpha)
- KCTD12 (potassium channel tetramerization domain containing 12)
- COL11A1 (collagen type XI alpha 1 chain)

Down-regulated or lower (23):
- LOX (lysyl oxidase)
- GALNT6 (polypeptide N-acetylgalactosaminyltransferase 6)
- TSKU (tsukushi, small leucine rich proteoglycan)
- AGR2 (anterior gradient 2, protein disulphide isomerase family member)
- CA12 (carbonic anhydrase 12)
- ARID5B (AT-rich interaction domain 5B)
- GRB7 (growth factor receptor bound protein 7)
- SMAD3 (SMAD family member 3)
- IGFBP4 (insulin like growth factor binding protein 4)
- RFX5 (regulatory factor X5)
- FOSL1 (FOS like 1, AP-1 transcription factor subunit)
- SNAP25 (synaptosome associated protein 25)
- OBSL1 (obscurin like cytoskeletal adaptor 1)
- MDK (midkine)
- CAMK2N1 (calcium/calmodulin dependent protein kinase II inhibitor 1)
- PHLDA1 (pleckstrin homology like domain family A member 1)
- ATF1 (activating transcription factor 1)
- MAFF (MAF bZIP transcription factor F)
- QKI (QKI, KH domain containing RNA binding)
- TIMM9 (translocase of inner mitochondrial membrane 9)
- S100A7 (S100 calcium binding protein A7)
- CYP1B1 (cytochrome P450 family 1 subfamily B member 1)
- GRIA2 (glutamate ionotropic receptor AMPA type subunit 2)

Set: LJP006 MCF7 3H-BI-2536-0.37
